Set: CPC005 A375 24H-karakoline-10.0
Species: Homo sapiens
Database: Enrichr library LINCS L1000 Chem Pert
Set type: genes differentially expressed after treatment with a drug or compound
Resource: https://clue.io/

Up-regulated or higher (47):
CCL19 CCL5 PRX DDB1 PSORS1C2 CRYGB PDGFRA PLXNA1 NRXN2 VAMP3 CSGALNACT2 ZNF768 CDK10 CHAC1 PPP1R14B NTRK2 ZNF10 ACO2 PLXDC1 ITPKA MPZL1 AKAP13 SRC KLF9 PLEKHH3
FSD1 SERPINB13 YME1L1 GDPD5 TLE6 SIGLEC8 CALM1 DDR2 AOX1 ULK2 BIN3-IT1 SPINK2 PROM1 TXNRD1 CASKIN2 ALPK1 ID4 BFSP1 PRKX ITGB1BP1 KAT8 ITCH

Down-regulated or lower (48):
- ZNF839 (zinc finger protein 839)
- ACKR4 (atypical chemokine receptor 4)
- ETS2 (ETS proto-oncogene 2, transcription factor)
- ADAM20 (ADAM metallopeptidase domain 20)
- ZNF84 (zinc finger protein 84)
- CCNL2 (cyclin L2)
- CDC42 (cell division cycle 42)
- ACRV1 (acrosomal vesicle protein 1)
- GGA2 (golgi associated, gamma adaptin ear containing, ARF binding protein 2)
- EPOR (erythropoietin receptor)
- EPB41L1 (erythrocyte membrane protein band 4.1 like 1)
- ZNF91 (zinc finger protein 91)
- ZPBP (zona pellucida binding protein)
- BPESC1 (blepharophimosis, epicanthus inversus and ptosis candidate 1)
- ZSCAN12 (zinc finger and SCAN domain containing 12)
- HNRNPL (heterogeneous nuclear ribonucleoprotein L)
- BLMH (bleomycin hydrolase)
- ZP2 (zona pellucida glycoprotein 2)
- DICER1 (dicer 1, ribonuclease III)
- CAPNS1 (calpain small subunit 1)
- MACROH2A2 (macroH2A.2 histone)
- EML3 (EMAP like 3)
- IGFBP1 (insulin like growth factor binding protein 1)
- ZNF783 (zinc finger protein 783)
- GAPDH (glyceraldehyde-3-phosphate dehydrogenase)
- PREPL (prolyl endopeptidase like)
- HLTF (helicase like transcription factor)
- ZNHIT1 (zinc finger HIT-type containing 1)
- SEC61A2 (SEC61 translocon subunit alpha 2)
- POLR1HASP (POLR1H antisense, pseudogene)
- SNTB2 (syntrophin beta 2)
- CIB2 (calcium and integrin binding family member 2)
- BAHD1 (bromo adjacent homology domain containing 1)
- CASP1 (caspase 1)
- ZNRF4 (zinc and ring finger 4)
- GUCY1B1 (guanylate cyclase 1 soluble subunit beta 1)
- BTF3P11 (basic transcription factor 3 pseudogene 11)
- AFF1 (ALF transcription elongation factor 1)
- BCAT1 (branched chain amino acid transaminase 1)
- ZRSR2 (zinc finger CCCH-type, RNA binding motif and serine/arginine rich 2)
- PGRMC1 (progesterone receptor membrane component 1)
- ZNHIT2 (zinc finger HIT-type containing 2)
- CD47 (CD47 molecule)
- ZYX (zyxin)
- CDK16 (cyclin dependent kinase 16)
- IGFBP2 (insulin like growth factor binding protein 2)
- SMAD3 (SMAD family member 3)
- H6PD (hexose-6-phosphate dehydrogenase/glucose 1-dehydrogenase)
